Organism: Homo sapiens
Source: Harmonizome dataset LINCS L1000 CMAP Signatures of Differentially Expressed Genes for Small Molecules
Set type: small molecule perturbation
Association: gene-small molecule associations by differential expression of gene following small molecule perturbation
Measurement: gene expression by L1000 assay

Increased expression (40):
HPGD, HMGCS1, SH3YL1, PAPSS2, ACAT2, CD55, CYP51A1, CETN2, QPCT, NUPR1, SPP1, SCD, MSMO1, CYP4B1, NSDHL, PYCARD, PRUNE2, PCP4, LDLR, CDKN2A, DHCR7, AKR7A2, ERAP1, SERPINA1, HMGCR,
PRAF2, DDC, 1060P11.3, DHCR24, MSLN, SQLE, ESR1, CIAO3, INSIG1, IDI1, FDFT1, FEZ2, CEACAM5, PDZK1IP1, PXDN

Decreased expression (25):
- SERPINI1 (serpin family I member 1)
- WIF1 (Wnt inhibitory factor 1)
- HES1 (hes family bHLH transcription factor 1)
- NFIB (nuclear factor I B)
- NAMPT (nicotinamide phosphoribosyltransferase)
- EREG (epiregulin)
- KRT10 (keratin 10)
- ANP32E (acidic nuclear phosphoprotein 32 family member E)
- MET (MET proto-oncogene, receptor tyrosine kinase)
- LRP4 (LDL receptor related protein 4)
- CDK6 (cyclin dependent kinase 6)
- LAMB1 (laminin subunit beta 1)
- CDH2 (cadherin 2)
- SACS (sacsin molecular chaperone)
- HPRT1 (hypoxanthine phosphoribosyltransferase 1)
- MT1M (metallothionein 1M)
- DSG2 (desmoglein 2)
- CHSY1 (chondroitin sulfate synthase 1)
- POSTN (periostin)
- SATB2 (SATB homeobox 2)
- FKBP11 (FKBP prolyl isomerase 11)
- ABCC5 (ATP binding cassette subfamily C member 5)
- TFPI2 (tissue factor pathway inhibitor 2)
- CXCL14 (C-X-C motif chemokine ligand 14)
- KIF14 (kinesin family member 14)

Gene set: BRD-K04887706_AKT-inhibitor-1-2_PC3_24_h_10_um
